Gene set: BF-27-HP68_10uM
Species: Homo sapiens
Database: Harmonizome dataset NIBR DRUG-seq U2OS MoA Box Gene Expression Profiles
Description: Dose=10uM, Argyrin A, Apoptosis Inducers;Proteasome Inhibitors;GFM1 inhibitor targeting GFM1 (Novartis, 11104823)
Link: https://pubchem.ncbi.nlm.nih.gov/compound/11104823
Set type: drug perturbation
Association: gene-drug perturbation associations by differential expression of gene following drug perturbation
Measurement: gene expression by RNA-seq

Increased expression (3):
EIF4EBP1 CHAC1 RPS18

Decreased expression (11):
- JPT1 (Jupiter microtubule associated homolog 1)
- RRM2 (ribonucleotide reductase regulatory subunit M2)
- PGK1 (phosphoglycerate kinase 1)
- NHSL2 (NHS like 2)
- VBP1 (VHL binding protein 1)
- CUL4B (cullin 4B)
- RABGGTA (Rab geranylgeranyltransferase subunit alpha)
- SRSF9 (serine and arginine rich splicing factor 9)
- STMN1 (stathmin 1)
- ISG20 (interferon stimulated exonuclease gene 20)
- TCEAL8 (transcription elongation factor A like 8)
